Organism: Homo sapiens
Source: Harmonizome dataset Tahoe Therapeutics Tahoe 100M Perturbation Atlas
Set type: drug perturbation
Association: gene-drug perturbation associations by differential expression of gene following drug perturbation
Measurement: gene expression by RNA-seq

Increased expression (100):
FMN1, AKAP12, ITPRID2, GBE1, PTPRD, VMP1, PLAT, TLE4, SPTBN1, MEIS2, CDH10, DST, NCAM2, ZBTB20, SCN9A, DPH6, VEGFA, PRRC2C, FNDC3B, USP34, LIMCH1, SOS1, MYCN, ZNF638, RNF213,
NALF1, ATRNL1, LRBA, NRIP1, GPC5, FAM13A, UBR5, PABPC1, PPFIBP1, UNC5C, STC1, LSAMP, CDC42BPA, LUC7L3, MBNL2, PARP14, TMTC2, LINGO2, CSNK1A1, SMYD3, NAMPT, LRPPRC, ASCC3, PFKP, PRKAR1A,
ATXN1, AHR, PDE4D, AUTS2, BNIP3L, LIMS1, PDE3A, ARHGAP5, ZNF148, AEBP2, ATM, LGR5, GNG2, MBD5, TRIO, MDGA2, PRKRIP1, PCBP3, PTPRM, IFI16, PTEN, WDR26, COL3A1, BAZ2B, CHD9,
BABAM2, BIRC6, FAM13B, CSDE1, SNX13, TET1, PSD3, ANTXR1, DSCAM, BBX, MDN1, NGLY1, HIVEP2, NBEA, ADGRG6, KDM4C, CDH2, PFKFB4, TTC17, LPIN1, BPTF, NCOR1, TBX2, SLITRK6, GIGYF2

Decreased expression (100):
- PTMA (prothymosin alpha)
- VIM (vimentin)
- RPS6 (ribosomal protein S6)
- HSPA5 (heat shock protein family A (Hsp70) member 5)
- DDX1 (DEAD-box helicase 1)
- RPLP1 (ribosomal protein lateral stalk subunit P1)
- HSP90AA1 (heat shock protein 90 alpha family class A member 1)
- ACTG1 (actin gamma 1)
- GAPDH (glyceraldehyde-3-phosphate dehydrogenase)
- RPL19 (ribosomal protein L19)
- RPL23 (ribosomal protein L23)
- IER3 (immediate early response 3)
- HSP90B1 (heat shock protein 90 beta family member 1)
- RPL35A (ribosomal protein L35a)
- LMNA (lamin A/C)
- TMSB10 (thymosin beta 10)
- TPT1 (tumor protein, translationally-controlled 1)
- RPL34 (ribosomal protein L34)
- RPS19 (ribosomal protein S19)
- FTL (ferritin light chain)
- POTEF (POTE ankyrin domain family member F)
- WAC (WW domain containing adaptor with coiled-coil)
- RPS27A (ribosomal protein S27a)
- RPL17-C18orf32 (RPL17-C18orf32 readthrough)
- RPL38 (ribosomal protein L38)
- RPLP0 (ribosomal protein lateral stalk subunit P0)
- S100A6 (S100 calcium binding protein A6)
- CCND1 (cyclin D1)
- EXT1 (exostosin glycosyltransferase 1)
- ACSL3 (acyl-CoA synthetase long chain family member 3)
- RPL12 (ribosomal protein L12)
- RPL26 (ribosomal protein L26)
- RPS8 (ribosomal protein S8)
- SPAG9 (sperm associated antigen 9)
- COL1A1 (collagen type I alpha 1 chain)
- RPL36 (ribosomal protein L36)
- RPS25 (ribosomal protein S25)
- TPM4 (tropomyosin 4)
- RPS24 (ribosomal protein S24)
- VCL (vinculin)
- RPS27 (ribosomal protein S27)
- RNF145 (ring finger protein 145)
- RPL11 (ribosomal protein L11)
- RPL9 (ribosomal protein L9)
- RPS14 (ribosomal protein S14)
- RPL37 (ribosomal protein L37)
- SIK3 (SIK family kinase 3)
- RPS15 (ribosomal protein S15)
- ROBO1 (roundabout guidance receptor 1)
- P4HB (prolyl 4-hydroxylase subunit beta)
- ERO1A (endoplasmic reticulum oxidoreductase 1 alpha)
- RPL27 (ribosomal protein L27)
- COPA (coat protein complex I subunit alpha)
- RPL28 (ribosomal protein L28)
- RPS20 (ribosomal protein S20)
- GNAS (GNAS complex locus)
- RPS29 (ribosomal protein S29)
- ARPC2 (actin related protein 2/3 complex subunit 2)
- RPL31 (ribosomal protein L31)
- B2M (beta-2-microglobulin)
- NPR2 (natriuretic peptide receptor 2)
- RPS21 (ribosomal protein S21)
- BMPR2 (bone morphogenetic protein receptor type 2)
- RPS3 (ribosomal protein S3)
- NME2 (NME/NM23 nucleoside diphosphate kinase 2)
- WDR43 (WD repeat domain 43)
- MARCKS (myristoylated alanine rich protein kinase C substrate)
- PTK2 (protein tyrosine kinase 2)
- RPL37A (ribosomal protein L37a)
- SYT1 (synaptotagmin 1)
- RAB1A (RAB1A, member RAS oncogene family)
- SQSTM1 (sequestosome 1)
- RACK1 (receptor for activated C kinase 1)
- PHIP (PHIP subunit of CUL4-Ring ligase complex)
- RPS16 (ribosomal protein S16)
- TIMP3 (TIMP metallopeptidase inhibitor 3)
- TAOK1 (TAO kinase 1)
- SEC11A (SEC11 homolog A, signal peptidase complex subunit)
- RPL36A (ribosomal protein L36a)
- HNRNPU (heterogeneous nuclear ribonucleoprotein U)
- H3-3B (H3.3 histone B)
- EIF3H (eukaryotic translation initiation factor 3 subunit H)
- CADM2 (cell adhesion molecule 2)
- H1-0 (H1.0 linker histone)
- USP15 (ubiquitin specific peptidase 15)
- HSPD1 (heat shock protein family D (Hsp60) member 1)
- SLIT2 (slit guidance ligand 2)
- FN1 (fibronectin 1)
- VDAC1 (voltage dependent anion channel 1)
- NFKBIA (NFKB inhibitor alpha)
- HMGB2 (high mobility group box 2)
- SF3B2 (splicing factor 3b subunit 2)
- ITGB1 (integrin subunit beta 1)
- SET (SET nuclear proto-oncogene)
- SEPTIN7 (septin 7)
- TAX1BP1 (Tax1 binding protein 1)
- ARL6IP1 (ARL6 interacting reticulophagy regulator 1)
- PPP2CA (protein phosphatase 2 catalytic subunit alpha)
- MRTFA (myocardin related transcription factor A)
- RPS11 (ribosomal protein S11)

Gene set: Ivermectin_CHP-212
Ivermectin perturbation in CHP-212 cell line (Tahoe Therapeutics)
